Organism: Homo sapiens
Source: Harmonizome dataset CMAP Signatures of Differentially Expressed Genes for Small Molecules
Set type: small molecule perturbation
Association: gene-small molecule associations by differential expression of gene following small molecule perturbation
Measurement: gene expression by microarray

Increased expression (100):
- ADGRG1 (adhesion G protein-coupled receptor G1)
- ADH6 (alcohol dehydrogenase 6 (class V))
- AGPAT2 (1-acylglycerol-3-phosphate O-acyltransferase 2)
- ATF6 (activating transcription factor 6)
- BAZ2A (bromodomain adjacent to zinc finger domain 2A)
- BCL11B (BCL11 transcription factor B)
- BIK (BCL2 interacting killer)
- BIN1 (bridging integrator 1)
- BLK (BLK proto-oncogene, Src family tyrosine kinase)
- BLMH (bleomycin hydrolase)
- CACNB1 (calcium voltage-gated channel auxiliary subunit beta 1)
- CAMTA2 (calmodulin binding transcription activator 2)
- CASP1 (caspase 1)
- CD8A (CD8 subunit alpha)
- CHERP (calcium homeostasis endoplasmic reticulum protein)
- CHRM4 (cholinergic receptor muscarinic 4)
- CITED2 (Cbp/p300 interacting transactivator with ED-rich tail 2)
- CLDN1 (claudin 1)
- CNTN1 (contactin 1)
- CRYM (crystallin mu)
- CYP2C9 (cytochrome P450 family 2 subfamily C member 9)
- CYP3A43 (cytochrome P450 family 3 subfamily A member 43)
- DEDD (death effector domain containing)
- DHX38 (DEAH-box helicase 38)
- DISC1 (DISC1 scaffold protein)
- DNAJB12 (DnaJ heat shock protein family (Hsp40) member B12)
- DNAJC16 (DnaJ heat shock protein family (Hsp40) member C16)
- ECE2 (endothelin converting enzyme 2)
- FN1 (fibronectin 1)
- FUT1 (fucosyltransferase 1 (H blood group))
- GAB1 (GRB2 associated binding protein 1)
- GBA1LP (glucosylceramidase beta 1 like, pseudogene)
- GLRX3 (glutaredoxin 3)
- GOSR1 (golgi SNAP receptor complex member 1)
- GPR107 (G protein-coupled receptor 107)
- HOXD9 (homeobox D9)
- HRH1 (histamine receptor H1)
- INO80B (INO80 complex subunit B)
- ITGA2B (integrin subunit alpha 2b)
- KATNBL1 (katanin regulatory subunit B1 like 1)
- KCNJ8 (potassium inwardly rectifying channel subfamily J member 8)
- KCNMB2 (potassium calcium-activated channel subfamily M regulatory beta subunit 2)
- KHK (ketohexokinase)
- KLHL1 (kelch like family member 1)
- KYNU (kynureninase)
- LMO3 (LIM domain only 3)
- LPP (LIM domain containing preferred translocation partner in lipoma)
- LRRN2 (leucine rich repeat neuronal 2)
- MACROH2A2 (macroH2A.2 histone)
- MBNL2 (muscleblind like splicing regulator 2)
- MC2R (melanocortin 2 receptor)
- MED1 (mediator complex subunit 1)
- MT1G (metallothionein 1G)
- MYL10 (myosin light chain 10)
- MYL12B (myosin light chain 12B)
- MYL3 (myosin light chain 3)
- MYLIP (myosin regulatory light chain interacting protein)
- NCS1 (neuronal calcium sensor 1)
- NR4A1 (nuclear receptor subfamily 4 group A member 1)
- NR6A1 (nuclear receptor subfamily 6 group A member 1)
- NUP214 (nucleoporin 214)
- PASK (PAS domain containing serine/threonine kinase)
- PCOTH (prostate and testis expressed opposite C1QTNF9B and MIPEP)
- PHF24 (PHD finger protein 24)
- PIK3C3 (phosphatidylinositol 3-kinase catalytic subunit type 3)
- PKP1 (plakophilin 1)
- PLIN2 (perilipin 2)
- PSMD11 (proteasome 26S subunit, non-ATPase 11)
- PTH1R (parathyroid hormone 1 receptor)
- PTPN7 (protein tyrosine phosphatase non-receptor type 7)
- PUS7L (pseudouridine synthase 7 like)
- RAB29 (RAB29, member RAS oncogene family)
- RAB3A (RAB3A, member RAS oncogene family)
- REC8 (REC8 meiotic cohesin complex component)
- RECK (reversion inducing cysteine rich protein with kazal motifs)
- RGS3 (regulator of G protein signaling 3)
- RNF141 (ring finger protein 141)
- RUNDC3A (RUN domain containing 3A)
- SERPINB10 (serpin family B member 10)
- SKIC8 (SKI8 subunit of superkiller complex)
- SLC5A1 (solute carrier family 5 member 1)
- SLC67A1-AS (SLC67A1 antisense RNA)
- SMURF1 (SMAD specific E3 ubiquitin protein ligase 1)
- SPART (spartin)
- SPRR1A (small proline rich protein 1A)
- SYNGR1 (synaptogyrin 1)
- TAGLN3 (transgelin 3)
- TBC1D2B (TBC1 domain family member 2B)
- TLE3 (TLE family member 3, transcriptional corepressor)
- TMEM97 (transmembrane protein 97)
- TP53I11 (tumor protein p53 inducible protein 11)
- TP63 (tumor protein p63)
- TRIB2 (tribbles pseudokinase 2)
- TSKU (tsukushi, small leucine rich proteoglycan)
- TTLL4 (tubulin tyrosine ligase like 4)
- TWIST1 (twist family bHLH transcription factor 1)
- WNK1 (WNK lysine deficient protein kinase 1)
- WWC2 (WW and C2 domain containing 2)
- ZNF778 (zinc finger protein 778)
- ZNF93 (zinc finger protein 93)

Decreased expression (99):
- BHLHE41 (basic helix-loop-helix family member e41)
- ATXN2 (ataxin 2)
- CRYBG3 (crystallin beta-gamma domain containing 3)
- ARHGAP5 (Rho GTPase activating protein 5)
- MAP3K20 (mitogen-activated protein kinase kinase kinase 20)
- ASCC1 (activating signal cointegrator 1 complex subunit 1)
- TSPAN5 (tetraspanin 5)
- ZNF432 (zinc finger protein 432)
- RPS6KA4 (ribosomal protein S6 kinase A4)
- AAAS (aladin WD repeat nucleoporin)
- POLD4 (DNA polymerase delta 4, accessory subunit)
- PLAU (plasminogen activator, urokinase)
- MOB3B (MOB kinase activator 3B)
- THBS4 (thrombospondin 4)
- ARHGAP45 (Rho GTPase activating protein 45)
- KIR2DL5A (killer cell immunoglobulin like receptor, two Ig domains and long cytoplasmic tail 5A)
- ZNF696 (zinc finger protein 696)
- NUP42 (nucleoporin 42)
- NVL (nuclear VCP like)
- P2RY2 (purinergic receptor P2Y2)
- HMGA2 (high mobility group AT-hook 2)
- VPS39 (VPS39 subunit of HOPS complex)
- CPOX (coproporphyrinogen oxidase)
- CTNNAL1 (catenin alpha like 1)
- GALK1 (galactokinase 1)
- RAD54L (RAD54 like)
- CDK3 (cyclin dependent kinase 3)
- GTF2F2 (general transcription factor IIF subunit 2)
- SS18L1 (SS18L1 subunit of BAF chromatin remodeling complex)
- ELP6 (elongator acetyltransferase complex subunit 6)
- C1orf56 (chromosome 1 open reading frame 56)
- TRPS1 (transcriptional repressor GATA binding 1)
- ANAPC2 (anaphase promoting complex subunit 2)
- EXOSC9 (exosome component 9)
- IRS1 (insulin receptor substrate 1)
- FUZ (fuzzy planar cell polarity protein)
- ERF (ETS2 repressor factor)
- CTNNBIP1 (catenin beta interacting protein 1)
- TSEN2 (tRNA splicing endonuclease subunit 2)
- LIPG (lipase G, endothelial type)
- KIF18A (kinesin family member 18A)
- SMO (smoothened, frizzled class receptor)
- SLC35F6 (solute carrier family 35 member F6)
- ZNF787 (zinc finger protein 787)
- ARHGDIB (Rho GDP dissociation inhibitor beta)
- TMOD3 (tropomodulin 3)
- ZNF322P1 (zinc finger protein 322 pseudogene 1)
- CCNA1 (cyclin A1)
- TNFRSF11A (TNF receptor superfamily member 11a)
- CHD1 (chromodomain helicase DNA binding protein 1)
- ITPKB (inositol-trisphosphate 3-kinase B)
- IL22 (interleukin 22)
- ADRB2 (adrenoceptor beta 2)
- SLC25A13 (solute carrier family 25 member 13)
- MAPK3 (mitogen-activated protein kinase 3)
- SNAI2 (snail family transcriptional repressor 2)
- PLEKHO2 (pleckstrin homology domain containing O2)
- DGCR11 (DiGeorge syndrome critical region gene 11)
- HLX (H2.0 like homeobox)
- ARHGEF28 (Rho guanine nucleotide exchange factor 28)
- PPP1R10 (protein phosphatase 1 regulatory subunit 10)
- PTX3 (pentraxin 3)
- USB1 (U6 snRNA biogenesis phosphodiesterase 1)
- H4C11 (H4 clustered histone 11)
- VWA1 (von Willebrand factor A domain containing 1)
- MED23 (mediator complex subunit 23)
- PTDSS2 (phosphatidylserine synthase 2)
- RSPH6A (radial spoke head 6 homolog A)
- GPR21 (G protein-coupled receptor 21)
- ATP7B (ATPase copper transporting beta)
- NME3 (NME/NM23 nucleoside diphosphate kinase 3)
- OSGIN1 (oxidative stress induced growth inhibitor 1)
- ARMC7 (armadillo repeat containing 7)
- ZNF671 (zinc finger protein 671)
- CDH18 (cadherin 18)
- CDR2L (cerebellar degeneration related protein 2 like)
- GDF9 (growth differentiation factor 9)
- WDR41 (WD repeat domain 41)
- SIX1 (SIX homeobox 1)
- POLM (DNA polymerase mu)
- TBX3 (T-box transcription factor 3)
- PELP1 (proline, glutamate and leucine rich protein 1)
- TJP2 (tight junction protein 2)
- PPRC1 (PPARG related coactivator 1)
- KLF3 (KLF transcription factor 3)
- IPPK (inositol-pentakisphosphate 2-kinase)
- MAP3K3 (mitogen-activated protein kinase kinase kinase 3)
- STAU2 (staufen double-stranded RNA binding protein 2)
- NRIP1 (nuclear receptor interacting protein 1)
- AXIN1 (axin 1)
- CA5BP1 (carbonic anhydrase 5B pseudogene 1)
- LINC00339 (long independently transcribed non-coding RNA 339)
- PGAP6 (post-GPI attachment to proteins 6)
- CCS (copper chaperone for superoxide dismutase)
- TRAPPC12 (trafficking protein particle complex subunit 12)
- NUDT11 (nudix hydrolase 11)
- BCAR3 (BCAR3 adaptor protein, NSP family member)
- KRI1 (KRI1 homolog)
- HIVEP3 (HIVEP zinc finger 3)

Gene list: mercaptopurine-667
